Organism: Homo sapiens
Source: Enrichr library LINCS L1000 Chem Pert
Set type: genes differentially expressed after treatment with a drug or compound
Resource: https://clue.io/

Up-regulated or higher (102):
- AAGAB (alpha and gamma adaptin binding protein)
- ABCA1 (ATP binding cassette subfamily A member 1)
- ACO2 (aconitase 2)
- ADCY2 (adenylate cyclase 2)
- ADCY9 (adenylate cyclase 9)
- ADH5 (alcohol dehydrogenase 5 (class III), chi polypeptide)
- AK2 (adenylate kinase 2)
- AKT1 (AKT serine/threonine kinase 1)
- ALDH18A1 (aldehyde dehydrogenase 18 family member A1)
- ALDH3B1 (aldehyde dehydrogenase 3 family member B1)
- ALDOB (aldolase, fructose-bisphosphate B)
- ALG8 (ALG8 alpha-1,3-glucosyltransferase)
- AMT (aminomethyltransferase)
- ANKRD12 (ankyrin repeat domain 12)
- APOE (apolipoprotein E)
- ARHGAP26 (Rho GTPase activating protein 26)
- ARL3 (ARF like GTPase 3)
- ASF1A (anti-silencing function 1A histone chaperone)
- ATN1 (atrophin 1)
- AURKA (aurora kinase A)
- AZI2 (5-azacytidine induced 2)
- BABAM2 (BRISC and BRCA1 A complex member 2)
- BAIAP2 (BAR/IMD domain containing adaptor protein 2)
- BBX (BBX high mobility group box domain containing)
- BCLAF1 (BCL2 associated transcription factor 1)
- BET1 (Bet1 golgi vesicular membrane trafficking protein)
- BLOC1S1 (biogenesis of lysosomal organelles complex 1 subunit 1)
- BMP1 (bone morphogenetic protein 1)
- BNC2 (basonuclin zinc finger protein 2)
- CASKIN2 (CASK interacting protein 2)
- CCNA2 (cyclin A2)
- CD209 (CD209 molecule)
- CD55 (CD55 molecule (Cromer blood group))
- CD81 (CD81 molecule)
- CDC45 (cell division cycle 45)
- CDHR1 (cadherin related family member 1)
- CDKN2D (cyclin dependent kinase inhibitor 2D)
- CEP97 (centrosomal protein 97)
- CLASP2 (cytoplasmic linker associated protein 2)
- CLN3 (CLN3 lysosomal/endosomal transmembrane protein, battenin)
- CLN5 (CLN5 lysosomal BMP synthase)
- CLPP (caseinolytic mitochondrial matrix peptidase proteolytic subunit)
- CRB1 (crumbs cell polarity complex component 1)
- CREBBP (CREB binding lysine acetyltransferase)
- CRYZ (crystallin zeta)
- CXCR1 (C-X-C motif chemokine receptor 1)
- CYP2W1 (cytochrome P450 family 2 subfamily W member 1)
- DNAH3 (dynein axonemal heavy chain 3)
- DTL (denticleless E3 ubiquitin protein ligase adapter)
- DYNC1LI2 (dynein cytoplasmic 1 light intermediate chain 2)
- EGOT (eosinophil granule ontogeny transcript)
- ELP4 (elongator acetyltransferase complex subunit 4)
- EP300 (EP300 lysine acetyltransferase)
- EPHB1 (EPH receptor B1)
- ERG (ETS transcription factor ERG)
- ERGIC3 (ERGIC and golgi 3)
- ERLIN1 (ER lipid raft associated 1)
- FAM234B (family with sequence similarity 234 member B)
- FOXG1 (forkhead box G1)
- FRS2 (fibroblast growth factor receptor substrate 2)
- GABRP (gamma-aminobutyric acid type A receptor subunit pi)
- GAR1 (GAR1 ribonucleoprotein)
- GGCX (gamma-glutamyl carboxylase)
- GNA11 (G protein subunit alpha 11)
- GRID2 (glutamate ionotropic receptor delta type subunit 2)
- GYG2 (glycogenin 2)
- GYS1 (glycogen synthase 1)
- HEMK1 (HemK methyltransferase 1, mitochondrial release factors N(5)-glutamine)
- HESX1 (HESX homeobox 1)
- HSD17B11 (hydroxysteroid 17-beta dehydrogenase 11)
- HSPH1 (heat shock protein family H (Hsp110) member 1)
- INVS (inversin)
- ITPR1 (inositol 1,4,5-trisphosphate receptor type 1)
- KCND3 (potassium voltage-gated channel subfamily D member 3)
- LOXL1 (lysyl oxidase like 1)
- LYRM1 (LYR motif containing 1)
- METTL4 (methyltransferase 4, N6-adenosine)
- MISP (mitotic spindle positioning)
- MNAT1 (MNAT1 component of CDK activating kinase)
- MPC2 (mitochondrial pyruvate carrier 2)
- MYLK (myosin light chain kinase)
- NOC2L (NOC2 like nucleolar associated transcriptional repressor)
- NOL3 (nucleolar protein 3)
- PGGHG (protein-glucosylgalactosylhydroxylysine glucosidase)
- PLXNA1 (plexin A1)
- POLD4 (DNA polymerase delta 4, accessory subunit)
- PTK2B (protein tyrosine kinase 2 beta)
- RBM15B (RNA binding motif protein 15B)
- RPAP1 (RNA polymerase II associated protein 1)
- RPL18 (ribosomal protein L18)
- SMC1A (structural maintenance of chromosomes 1A)
- SNCA (synuclein alpha)
- SORBS3 (sorbin and SH3 domain containing 3)
- SOX11 (SRY-box transcription factor 11)
- STK10 (serine/threonine kinase 10)
- STXBP2 (syntaxin binding protein 2)
- SYNGR3 (synaptogyrin 3)
- TMEM267 (transmembrane protein 267)
- TP53 (tumor protein p53)
- TTBK2 (tau tubulin kinase 2)
- ULK2 (unc-51 like autophagy activating kinase 2)
- UTP25 (UTP25 small subunit processome component)

Down-regulated or lower (64):
- HTR2C (5-hydroxytryptamine receptor 2C)
- KCNF1 (potassium voltage-gated channel modifier subfamily F member 1)
- GPATCH1 (G-patch domain containing 1)
- DDX5 (DEAD-box helicase 5)
- NPM3 (nucleophosmin/nucleoplasmin 3)
- YRDC (yrdC N6-threonylcarbamoyltransferase domain containing)
- CNOT4 (CCR4-NOT transcription complex subunit 4)
- GM2A (ganglioside GM2 activator)
- DCAF11 (DDB1 and CUL4 associated factor 11)
- HTR3A (5-hydroxytryptamine receptor 3A)
- TEDC2 (tubulin epsilon and delta complex 2)
- NRG1 (neuregulin 1)
- IKBKE (inhibitor of nuclear factor kappa B kinase subunit epsilon)
- APMAP (adipocyte plasma membrane associated protein)
- FKBP4 (FKBP prolyl isomerase 4)
- PRDX6 (peroxiredoxin 6)
- ZSCAN12 (zinc finger and SCAN domain containing 12)
- AARS1 (alanyl-tRNA synthetase 1)
- ARMC1 (armadillo repeat containing 1)
- MYO10 (myosin X)
- MARF1 (meiosis regulator and mRNA stability factor 1)
- BAHCC1 (BAH domain and coiled-coil containing 1)
- ALDH1B1 (aldehyde dehydrogenase 1 family member B1)
- NOL7 (nucleolar protein 7)
- DUSP4 (dual specificity phosphatase 4)
- ATP2B1 (ATPase plasma membrane Ca2+ transporting 1)
- BCL6 (BCL6 transcription repressor)
- KLK13 (kallikrein related peptidase 13)
- NPAS2 (neuronal PAS domain protein 2)
- TEAD3 (TEA domain transcription factor 3)
- KIR3DL1 (killer cell immunoglobulin like receptor, three Ig domains and long cytoplasmic tail 1)
- H2AC6 (H2A clustered histone 6)
- ITPR1 (inositol 1,4,5-trisphosphate receptor type 1)
- ACLY (ATP citrate lyase)
- TAF7L (TATA-box binding protein associated factor 7 like)
- GNPAT (glyceronephosphate O-acyltransferase)
- NUP188 (nucleoporin 188)
- TBX10 (T-box transcription factor 10)
- CALU (calumenin)
- NPM1 (nucleophosmin 1)
- H2AC4 (H2A clustered histone 4)
- ABHD6 (abhydrolase domain containing 6, acylglycerol lipase)
- CASP1 (caspase 1)
- SHTN1 (shootin 1)
- GABRA6 (gamma-aminobutyric acid type A receptor subunit alpha6)
- DTX2 (deltex E3 ubiquitin ligase 2)
- LDAH (lipid droplet associated hydrolase)
- GUCY1A2 (guanylate cyclase 1 soluble subunit alpha 2)
- PRAMEF11 (PRAME family member 11)
- IL16 (interleukin 16)
- NOX4 (NADPH oxidase 4)
- INPP5D (inositol polyphosphate-5-phosphatase D)
- IFNW1 (interferon omega 1)
- PRAMEF12 (PRAME family member 12)
- ITGB4 (integrin subunit beta 4)
- ADGRA2 (adhesion G protein-coupled receptor A2)
- NOX1 (NADPH oxidase 1)
- TAF6 (TATA-box binding protein associated factor 6)
- ADAM17 (ADAM metallopeptidase domain 17)
- PLEKHH3 (pleckstrin homology, MyTH4 and FERM domain containing H3)
- CACNG2 (calcium voltage-gated channel auxiliary subunit gamma 2)
- ATXN1 (ataxin 1)
- H2BC5 (H2B clustered histone 5)
- DLEC1 (DLEC1 cilia and flagella associated protein)

Gene list: CPC013 VCAP 24H-BRD-K18163752-10.0
